# CPC011 PC3 24H-vorinostat-10.0

Organism: Homo sapiens
Source: Enrichr library LINCS L1000 Chem Pert
Set type: genes differentially expressed after treatment with a drug or compound
Resource: https://clue.io/

Up-regulated or higher (122):
ABCC6, ACAN, ACOX1, ACRV1, ADH5, ADIPOR1, AHCY, AKR1C2, AKR1C3, AMDHD2, ANGEL2, AP1S1, AP1S2, APBB2, APMAP, APOE, ARHGAP28, ATP6V0A2, ATXN2L, BAP1, BIN3, BIRC5, BRCA2, C1QA, C1QB,
CA12, CA5BP1, CACNA1D, CACNG4, CACNG5, CAPN10, CCDC86, CCKBR, CCND2, CDC14B, CDKN2A, CEP72, CHRD, CLEC4A, COL6A3, COPS7B, COPS8, CORO1A, CORO1B, CREG1, CTSB, DCTD, DHRS9, DHX38, DNMT3L,
DPT, DSG2, DST, ECEL1, EMG1, ENPP1, EPB41L1, EPOR, FAM53C, FASTKD5, FBXL12, GADD45A, GINS2, GOLGA1, GP9, GTF2E2, HLA-DRA, HLA-F-AS1, IDUA, KCNJ13, KCTD14, LAMA3, LAP3, MAP3K4, MARF1,
MEIS3P1, MPIG6B, MTERF3, MTF2, MTMR7, MYNN, NBR1, NOP14-AS1, NOTCH1, NPM1, NRG1, NSG2, NUP188, PAGR1, PDE3B, PIN1P1, PNP, PPP2R5D, PROS1, PTK2B, PTPN12, RAB3GAP2, RELB, REX1BD, RIPOR1,
SLC5A6, SRCAP, TAF1A, TCP11L1, THAP12, TLR5, TMEM230, TMEM97, VCAM1, ZNF783, ZNF787, ZNF79, ZNF813, ZNF814, ZNF816, ZNHIT2, ZNHIT3, ZNHIT6, ZSCAN5A, ZSWIM1, ZWILCH, ZWINT

Down-regulated or lower (127):
- AASDHPPT (aminoadipate-semialdehyde dehydrogenase-phosphopantetheinyl transferase)
- ACSBG1 (acyl-CoA synthetase bubblegum family member 1)
- ACTR5 (actin related protein 5)
- ACVR1 (activin A receptor type 1)
- ADAMTS9 (ADAM metallopeptidase with thrombospondin type 1 motif 9)
- ADCY1 (adenylate cyclase 1)
- ADD3 (adducin 3)
- ADGRE3 (adhesion G protein-coupled receptor E3)
- ADSL (adenylosuccinate lyase)
- AGER (advanced glycosylation end-product specific receptor)
- AKT3 (AKT serine/threonine kinase 3)
- ALDH3B1 (aldehyde dehydrogenase 3 family member B1)
- ALMS1 (ALMS1 centrosome and basal body associated protein)
- ALOX5AP (arachidonate 5-lipoxygenase activating protein)
- ALX3 (ALX homeobox 3)
- AMD1 (adenosylmethionine decarboxylase 1)
- ANKRD12 (ankyrin repeat domain 12)
- AOX1 (aldehyde oxidase 1)
- AP1M2 (adaptor related protein complex 1 subunit mu 2)
- ARHGAP35 (Rho GTPase activating protein 35)
- ARL3 (ARF like GTPase 3)
- ASB1 (ankyrin repeat and SOCS box containing 1)
- ASCL3 (achaete-scute family bHLH transcription factor 3)
- ASGR1 (asialoglycoprotein receptor 1)
- ATP6V0E1 (ATPase H+ transporting V0 subunit e1)
- ATP6V1D (ATPase H+ transporting V1 subunit D)
- AURKA (aurora kinase A)
- B3GALT1 (beta-1,3-galactosyltransferase 1)
- BCL2L10 (BCL2 like 10)
- BMP5 (bone morphogenetic protein 5)
- BMP7 (bone morphogenetic protein 7)
- BTN3A1 (butyrophilin subfamily 3 member A1)
- C1orf56 (chromosome 1 open reading frame 56)
- C2CD2 (C2 calcium dependent domain containing 2)
- CACNB1 (calcium voltage-gated channel auxiliary subunit beta 1)
- CALY (calcyon neuron specific vesicular protein)
- CAPN3 (calpain 3)
- CASK (calcium/calmodulin dependent serine protein kinase)
- CASP10 (caspase 10)
- CBS (cystathionine beta-synthase)
- CD209 (CD209 molecule)
- CD47 (CD47 molecule)
- CD52 (CD52 molecule)
- CD6 (CD6 molecule)
- CD84 (CD84 molecule)
- CDC16 (cell division cycle 16)
- CDH3 (cadherin 3)
- CDK5RAP3 (CDK5 regulatory subunit associated protein 3)
- CDKN1C (cyclin dependent kinase inhibitor 1C)
- CDV3 (CDV3 homolog)
- CHL1 (cell adhesion molecule L1 like)
- CHRNA4 (cholinergic receptor nicotinic alpha 4 subunit)
- CLTC (clathrin heavy chain)
- CNOT7 (CCR4-NOT transcription complex subunit 7)
- COMMD4 (COMM domain containing 4)
- CYB561D2 (cytochrome b561 family member D2)
- CYP1A1 (cytochrome P450 family 1 subfamily A member 1)
- DAXX (death domain associated protein)
- DBP (D-box binding PAR bZIP transcription factor)
- DDOST (dolichyl-diphosphooligosaccharide--protein glycosyltransferase non-catalytic subunit)
- DDR1 (discoidin domain receptor tyrosine kinase 1)
- DFFB (DNA fragmentation factor subunit beta)
- DICER1 (dicer 1, ribonuclease III)
- DIMT1 (DIM1 rRNA methyltransferase and ribosome maturation factor)
- DMAC2L (distal membrane arm assembly component 2 like)
- DUSP4 (dual specificity phosphatase 4)
- EED (embryonic ectoderm development)
- EHBP1 (EH domain binding protein 1)
- EPHB1 (EPH receptor B1)
- FBLN2 (fibulin 2)
- FKBP1A (FKBP prolyl isomerase 1A)
- FUT9 (fucosyltransferase 9)
- FXYD7 (FXYD domain containing ion transport regulator 7)
- FZD1 (frizzled class receptor 1)
- GABRP (gamma-aminobutyric acid type A receptor subunit pi)
- GAPDH (glyceraldehyde-3-phosphate dehydrogenase)
- GFI1B (growth factor independent 1B transcriptional repressor)
- GPR161 (G protein-coupled receptor 161)
- GTPBP4 (GTP binding protein 4)
- GZMK (granzyme K)
- HLA-DMA (major histocompatibility complex, class II, DM alpha)
- IARS2 (isoleucyl-tRNA synthetase 2, mitochondrial)
- IFT81 (intraflagellar transport 81)
- IGF2R (insulin like growth factor 2 receptor)
- ILK (integrin linked kinase)
- KNG1 (kininogen 1)
- KNL1 (kinetochore scaffold 1)
- LBR (lamin B receptor)
- LINC01565 (long independently transcribed non-coding RNA 1565)
- LSM14A (LSM14A mRNA processing body assembly factor)
- LSR (lipolysis stimulated lipoprotein receptor)
- LYRM1 (LYR motif containing 1)
- METRN (meteorin, glial cell differentiation regulator)
- MVB12B (multivesicular body subunit 12B)
- MYBL2 (MYB proto-oncogene like 2)
- MYL9 (myosin light chain 9)
- NCK2 (NCK adaptor protein 2)
- NIPSNAP1 (nipsnap homolog 1)
- NOSIP (nitric oxide synthase interacting protein)
- NTRK2 (neurotrophic receptor tyrosine kinase 2)
- NUP133 (nucleoporin 133)
- OXCT1 (3-oxoacid CoA-transferase 1)
- PCM1 (pericentriolar material 1)
- PHGDH (phosphoglycerate dehydrogenase)
- POLD4 (DNA polymerase delta 4, accessory subunit)
- PPAN (peter pan homolog)
- RAI14 (retinoic acid induced 14)
- RFX5 (regulatory factor X5)
- RUVBL1 (RuvB like AAA ATPase 1)
- S100A13 (S100 calcium binding protein A13)
- SH3BP5 (SH3 domain binding protein 5)
- SLC25A46 (solute carrier family 25 member 46)
- SMAD3 (SMAD family member 3)
- TARBP1 (tRNA guanosine 2 -O-methyltransferase TARBP1)
- TIMM9 (translocase of inner mitochondrial membrane 9)
- TMCO1 (transmembrane and coiled-coil domains 1)
- TOP2A (DNA topoisomerase II alpha)
- TRAPPC6A (trafficking protein particle complex subunit 6A)
- TSPAN3 (tetraspanin 3)
- TUBB6 (tubulin beta 6 class V)
- UBE2L6 (ubiquitin conjugating enzyme E2 L6)
- UTP25 (UTP25 small subunit processome component)
- VPS72 (vacuolar protein sorting 72 homolog)
- YIPF1 (Yip1 domain family member 1)
- ZC2HC1C (zinc finger C2HC-type containing 1C)
- ZNF395 (zinc finger protein 395)
- ZNF768 (zinc finger protein 768)
